Organism: Homo sapiens
Source: KEA3, L1000FWD kinase drug targets library
Content: genes that change under drugs that target the kinase (L1000)

Genes (473):
ABAT, ABCA1, ABHD2, ABHD4, ACD, ACOX2, ACSL1, ADAT1, ADD3, ADGRG2, ADH1B, AGT, AHNAK2, AIM2, AKR1C1, AKR1C2, ALB, ALDH3B2, ANGPTL2, ANK3, ANO10, ANPEP, ANXA3, APBB2, APOBEC3B,
APOD, AQP1, AQP9, ARHGDIB, ARHGEF10, ARMCX1, ATF3, ATP11B, ATP1B1, ATP6V0E1, ATP8A1, ATP9A, AVPI1, BAALC, BASP1, BBOX1, BCL2L1, BCR, BGN, BID, BPTF, BTG1, C1QB, C7, CA12,
CAMK2N1, CANX, CAPRIN2, CAST, CCL18, CCL19, CCN5, CCR2, CD24, CD74, CDC25B, CDC42, CDCA4, CDH2, CEACAM6, CEACAM7, CEMIP, CEP57, CEP70, CES1, CFD, CFDP1, CFI, CFLAR, CH25H,
CHEK2, CHN2, CHODL, CHST15, CHTOP, CIAO3, CILP, CISD1, CIT, CLDN10, CLEC2B, CLTA, CNOT4, COCH, COL4A2, CORO1A, CPD, CPE, CPVL, CRABP1, CRABP2, CRELD2, CRIP2, CRY1, CSF2RB,
CTBP2, CTSH, CTSK, CUX2, CX3CR1, CXADR, CXCL5, CXCR4, CYP1A1, CYP1B1, CYP3A5, CYTIP, DAAM1, DAB2, DBN1, DCK, DDX3Y, DEGS1, DHDDS, DHRS2, DKK1, DLX2, DNAJC6, DNASE1L3, DNTT,
DPYSL3, DRAM1, DUOX2, DUSP1, DYRK3, EGR3, EHBP1, EIF1AY, EIF5A, EIF5B, ELAPOR1, ELF1, EMP2, ENPP2, ENTREP1, EPHB2, EPHX1, EPM2AIP1, ERAP1, ESR1, ETS2, FABP4, FABP5, FAM107A, FANCI,
FBLN1, FCER1A, FCER1G, FCGBP, FGF13, FGFR1, FGFR3, FHL1, FMO2, FNBP1, FOLH1, FOXG1, FOXO1, FXYD5, FZD6, GABRP, GAL, GAS1, GATM, GEM, GLS, GNG11, GNPTAB, GOLM1, GPD1L,
GPM6B, GPR37, GPX3, GRHPR, GSAP, GTF2I, GTPBP2, GYG1, H1-0, H1-10, HACD3, HAL, HBB, HEXB, HLA-DPA1, HLA-DQA1, HLA-DQB1, HMG20B, HMOX1, HPGD, HSD17B10, HSP90AA1, HSPA9, ICAM1, ID3,
IFITM1, IGF1R, IGF2BP3, IGHMBP2, IGLL1, IL32, IL7R, IRF4, IRS2, IRX5, ISCA1, ISG20, ITGB2, ITGB7, JADE3, JAM3, KCNJ15, KCTD12, KCTD5, KIT, KLF10, KLF2, KLF4, KLF9, KLHL21,
KLK6, KRT19, KRT7, KYNU, LAMP1, LAPTM4B, LAPTM5, LCP1, LEPR, LGALS3BP, LHFPL6, LINC00342, LIPG, LMOD1, LPAR1, LPL, LPXN, LRIG1, LRP4, LSM14A, LY75, LYPD1, MAF, MAFF, MAGEA12,
MAGEA3, MAGEA5P, MAGEA6, MAN1A1, MAN2B1, MAP1LC3B, MAP4K4, MAPKAPK3, MBD2, MCUR1, MDK, MECOM, MED21, MEF2C, MET, MFAP3L, MGP, MLF1, MME, MMP9, MOXD1, MPC2, MRPL19, MS4A6A, MSMO1,
MSX1, MT1E, MT1F, MVP, MXRA5, MXRA7, MYL12B, MYO5C, MYOC, NADK, NEBL, NETO2, NFE2L3, NGRN, NID1, NID2, NIPBL, NME4, NOX1, NPM1, NR1H3, NR3C1, NR4A1, NR4A2, NT5E,
OAS3, OAT, OSBPL3, OSR2, P2RX4, PACSIN3, PAN2, PAX2, PCOLCE2, PDGFRL, PDIA6, PDZRN3, PEG10, PER1, PERP, PFN2, PHLDA2, PIN4, PIPOX, PLA2G2A, PLCB1, PMEPA1, PODXL, PON3, PPA1,
PPOX, PPP1R12A, PPP1R13B, PPP1R15A, PPP3CB, PRAME, PRKACB, PRPF4, PRRX1, PRSS21, PTGER4, PTPRD, PTTG1IP, PYCR1, RAB11FIP1, RAB21, RABGAP1L, RAD51AP1, RAD51C, RAD54B, RAPGEF2, RARRES2, RASGRP1, RASGRP3, RBCK1,
RFC5, RGS13, RNASE1, RNF128, RPL38, RPS11, RPS4Y1, RPS6KA2, RPS6KA5, RRP12, RSAD2, RUNX3, S100A11, SACM1L, SAMSN1, SC5D, SCD5, SCGB1D2, SCGB2A1, SCGB2A2, SDC2, SDC4, SELENOP, SELENOW, SENP6,
SERINC5, SERPINA3, SERPINB3, SERPINB4, SFN, SFRP1, SHB, SLAMF8, SLC16A1, SLC16A3, SLC16A7, SLC1A1, SLC22A4, SLC25A37, SLC31A2, SLC47A1, SLCO1B3, SMC3, SNN, SNX7, SOCS1, SOD2, SORBS1, SPAG7, SPARC,
SPART, SPATS2L, SPINK1, SPON1, SPR, SPTBN1, SRC, SRGN, SRPX, SSBP1, SSPN, SSX1, STC2, STK4, STXBP2, SYNE2, SYNGR1, TACSTD2, TAGLN2, TBC1D9B, TBX3, TBXA2R, TCEA2, TCN1, TF,
TGFB1, TGIF1, TGM2, TIMP3, TIMP4, TM2D3, TM9SF3, TMED2, TMEM131L, TMEM158, TMEM176A, TMEM176B, TMEM38B, TMX4, TNFRSF11B, TNFRSF21, TNS1, TOR1A, TPSAB1, TPSB2, TREM1, TSKU, TSPAN7, TUBB6, UBE2J1,
UBL3, UGT2B28, USP7, VAMP8, VCAM1, VCAN, VSNL1, VTCN1, WASHC4, WDTC1, WFS1, XIST, XPNPEP1, XYLT1, YWHAE, YWHAH, ZBED2, ZBTB16, ZBTB38, ZCCHC14, ZFP36L2, ZNF185, ZYX

Set: EGFR.JAK2.JAK3 CPC018 SKB 24H:BRD-K12357156-001-01-5:10
